# LJP005 HCC515 24H-dasatinib-0.12

Organism: Homo sapiens
Source: Enrichr library LINCS L1000 Chem Pert
Set type: genes differentially expressed after treatment with a drug or compound
Resource: https://clue.io/

Up-regulated or higher (69):
ABAT, ANK3, ARL6IP5, ASAH1, ASS1, BCL3, BST2, C3, CA12, CAPN1, CCL20, CD14, CFB, CHPT1, CP, CPS1, CRYAB, DDAH1, DEFB1, DEPTOR, ERP29, FGA, FGB, FGG, FOXO4,
FXYD2, GATA2, GSTM2, H2AC6, H2BC5, HAL, IGL, KRT23, KRT7, LAPTM4B, MAGEA3, MAGEA6, MAGED1, MUC1, NAT1, NEAT1, NFATC3, PDGFC, PDZK1IP1, PEG3, PFN2, PRKCH, RELB, RSRP1, SCGB1D2,
SEL1L3, SELENOP, SERPINA1, SGCB, SLPI, SPDEF, SSBP2, STAB1, TARP, TM4SF4, TMEM135, TMX4, TPD52L1, TSPAN13, VDAC1, WDR13, XBP1, XIST, ZNF91

Down-regulated or lower (47):
- TIMP3 (TIMP metallopeptidase inhibitor 3)
- FBLN1 (fibulin 1)
- HNRNPAB (heterogeneous nuclear ribonucleoprotein A/B)
- PHLDA2 (pleckstrin homology like domain family A member 2)
- LPAR1 (lysophosphatidic acid receptor 1)
- IL1R2 (interleukin 1 receptor type 2)
- MDFIC (MyoD family inhibitor domain containing)
- CXCR4 (C-X-C motif chemokine receptor 4)
- RGCC (regulator of cell cycle)
- LIMA1 (LIM domain and actin binding 1)
- SPARCL1 (SPARC like 1)
- CCL2 (C-C motif chemokine ligand 2)
- RMND1 (required for meiotic nuclear division 1 homolog)
- COTL1 (coactosin like F-actin binding protein 1)
- GBP1 (guanylate binding protein 1)
- LPXN (leupaxin)
- EIF5 (eukaryotic translation initiation factor 5)
- PLA2G2A (phospholipase A2 group IIA)
- RGS1 (regulator of G protein signaling 1)
- F3 (coagulation factor III, tissue factor)
- CDC25A (cell division cycle 25A)
- MICAL2 (microtubule associated monooxygenase, calponin and LIM domain containing 2)
- PTGER4 (prostaglandin E receptor 4)
- EMP1 (epithelial membrane protein 1)
- PLAC8 (placenta associated 8)
- TNFRSF21 (TNF receptor superfamily member 21)
- FOLR1 (folate receptor alpha)
- MYBL1 (MYB proto-oncogene like 1)
- FOSL1 (FOS like 1, AP-1 transcription factor subunit)
- WEE1 (WEE1 G2 checkpoint kinase)
- CEACAM5 (CEA cell adhesion molecule 5)
- ADAM19 (ADAM metallopeptidase domain 19)
- IRF8 (interferon regulatory factor 8)
- SAMSN1 (SAM domain, SH3 domain and nuclear localization signals 1)
- CRYBG1 (crystallin beta-gamma domain containing 1)
- JUN (Jun proto-oncogene, AP-1 transcription factor subunit)
- ARL4C (ARF like GTPase 4C)
- CCND1 (cyclin D1)
- EPHA2 (EPH receptor A2)
- FABP5 (fatty acid binding protein 5)
- MAL (mal, T cell differentiation protein (MAL blood group))
- HEPH (hephaestin)
- THBS1 (thrombospondin 1)
- CDC42 (cell division cycle 42)
- SPON1 (spondin 1)
- FILIP1L (filamin A interacting protein 1 like)
- PPARG (peroxisome proliferator activated receptor gamma)
